Organism: Homo sapiens
Source: Enrichr library L1000 Kinase and GPCR Perturbations
Set type: genes differentially expressed after knockdown, knockout, mutation or overexpression of the named gene
Resource: https://clue.io/

Up-regulated or higher (300):
ABCB8, ACACB, ACAD10, ACTA2, ADAM22, ADAM7, ADAT1, ADGRA2, ADI1, AIP, AK2, AKAP11, ANAPC10, ANAPC2, APBA3, AQR, ARB2A, ARHGEF26, ARK2N, ASCL2, ASIC3, ASL, ASPH, ASPHD1, ATAD2B,
ATP10B, BCL2L14, BICDL1, BMS1, BTNL2, BTNL3, C8B, CASP1, CATSPERB, CAVIN2, CBLB, CD7, CDC40, CDKAL1, CDX4, CEACAM4, CEBPG, CEP152, CHIA, CMKLR2, COG5, COLQ, COQ4, COX5B, CRISP1,
CRYZL1, CT62, CTNNA1, CTSS, CTSZ, DDX28, DDX4, DHDDS, DLG4, DNAJC10, DNAJC4, DNASE2B, DNPH1, DOK3, DTX2, EFR3B, EIF2B5, EMILIN1, EPB41L4A, EPHA1, ERBB3, EXOSC5, FAM120C, FAM13A, FAM184A,
FAM186A, FANCL, FASTKD2, FASTKD4, FCHO1, FGF8, FLJ20712, FOXD2, FRAS1, FTSJ1, FUT2, GADD45G, GALK2, GART, GIMAP6, GJA9, GLP2R, GLRX3, GON4L, GPATCH4, GPR137, GPX5, GRK1, GSDMB, GTF3C3,
GTPBP4, H2BC7, HAND2-AS1, HAPLN1, HLCS, HNRNPR, HNRNPUL1, HOXA5, HPS6, HRG, HTR1F, IDS, IFI35, IL21, KBTBD11, KCND1, KCNJ9, KHDC4, KLF7, KLHL26, KLK15, KRT35, LAPTM4A, LENEP, LIF,
LIMCH1, LIMS2, LINC01711, LMO7, LOC100131510, LOC145678, LOC339290, LOC440792, LTC4S, LYZL6, MAK16, MAOA, MAPK3, MAPKAPK5-AS1, MAS1, MASP2, MBOAT7, MEGF6, MFSD11, MMP3, MOCS3, MOSPD2, MPL, MRPS12, MSRA,
MTMR1, MTNR1A, MTO1, NABP2, NBPF10, NFATC1, NIPAL2, NMT2, NOS1AP, NPDC1, NPY6RP, NR2F6, NR3C2, NRTN, NUDT15, NUP133, OR12D2, OR1F2P, OR3A3, OR5I1, OR7A17, OR7A5, P4HB, PARD3, PATZ1,
PCDHGA11, PDCD1, PDCD1LG2, PGK1, PHOX2A, PKIG, PKNOX1, PLA2G5, PLAC4, PLAG1, PNP, POLD3, POU2F1, POU3F3, PPFIBP2, PRAMEF11, PRCP, PRG4, PSMB10, PTGER1, PTMA, PVT1, RAC1, RASGRF1, RCAN1,
RCVRN, RDH16, REN, REV1, RFC1, RGS12, RHPN1-AS1, RIF1, RIN3, RORB, RPAP1, RPL13, RPS21, S100A5, SBNO2, SCD5, SDHD, SEMA4F, SEMA4G, SIGLEC5, SLC12A9, SLC16A3, SLC18A3, SLC31A2, SLC68A1,
SLC9D1, SMYD5, SNCA, SNRNP200, SP100, SP140L, SPACA1, SPAG11B, SPG11, SPN, SPP1, SPTBN5, SSBP1, SSH3, STAMBPL1, SUCLG1, SUMO4, SUSD6, SYK, SYNE1, TAF12, TAF4, TAX1BP1, TBC1D19, TBL1XR1,
TCF12, TCFL5, TDRD1, TEDC2, THAP1, TIMM17A, TMBIM1, TMED2, TMEM160, TMEM223, TMPRSS5, TNFRSF25, TOR4A, TPD52L2, TRAF2, TRIM5, TSFM, TTC19, TTC21B, UBE2V2, UBE3B, UFM1, ULK4, UNC50, UTP14A,
UTP25, VPS33A, WDR18, WDR25, WDR5B, WDR77, WRN, WSCD2, XPNPEP1, YJU2, ZBTB39, ZBTB48, ZBTB7B, ZBTB7C, ZC3H7A, ZNF14, ZNF180, ZNF205-AS1, ZNF211, ZNF254, ZNF286A, ZNF37BP, ZNF473, ZNF778, ZP2

Down-regulated or lower (300):
TNFRSF13B PGLYRP4 KRT32 ZNF821 OCLM OGFOD3 SEC62 CLN6 POPDC2 PSD ZSWIM1 HDAC7 KCNIP2 PSMB1 LINC00342 TCP10L3 IFNA6 PLA2G12A CNTNAP2 TRPM3 CD83 TM9SF3 TRMT9B BCAP29 PCDHB13
CDH8 SLITRK2 MSRB1 CPTP STATH SMG6 LOC390940 HLA-DOA OTUD7B ZBP1 CHST8 OR52A1 PTGDR NOX5 CCL5 PDZRN4 UCP3 NEK1 GNAQ UQCRB LOC257152 TFIP11 USP33 BIRC7 ATP6V0D1
COPZ1 HOXA6 HCFC1 IL24 MLXIPL CADPS INPP5J NCBP3 DNAJB1 NDUFA6 TMEM121 HUNK TM2D1 GRIN2D GDF2 RNF40 SLC25A20 TRAF6 KIF25 RASGRP1 TRGV5 RPL34 MYL7 PPM1A HDAC11
FCGR1A PTPA DPF3 LARP1 LOC100287590 SULT1E1 POLR2J4 EHMT2 HEXA-AS1 CYP19A1 POU6F1 KRT38 EEF1B2 ATG7 FHL2 BCO1 SLC6A11 KRT3 IMPDH1 HIP1R RAP2B TBKBP1 CCDC106 ST3GAL2 PSMA2
B9D1 PKD2L2 CHRNE CFAP74 ZNF3 RFPL3S KIAA1549L BFSP1 GPR85 E2F1 NDUFC2 SLC39A6 ANKRD36BP2 INSL3 GEMIN8 ECPAS CRYGC NOS1 VDAC2 SLCO5A1 PANK2 CERT1 ASIP KLRK1 PTPRN
ITGA3 ZNF343 MAP2K5 CYP7B1 GABRA3 TFEB PCDHA3 SOCS7 RHOD TTLL3 ACAT1 P2RX4 SDK2 CCS PRDM16 SLC4A7 NFKB2 KIFC3 CNTLN TNF GAST ANKS1B TEX10 CDKN2A-AS1 SMARCD1
AFF1 ZKSCAN8 TRBC2 APOBEC3B TPM1 AFF4 CEMP1 PLOD3 KIF3A SOX5 DTNB GSTK1 PRDM13 LDHAL6B RAPGEF1 CRLF2 ADCY8 ZBTB22 PEX14 DRD2 LORICRIN LLGL1 FZD8 IFNA2 LAS1L
CDC25B ITGAM ZNF384 HYMAI TEX28 EXTL2 ZNF212 YIF1B TUBB1 PLEKHM2 CDKN2B ATF7 POU4F2 REG1CP SORBS2 HERC3 CDKN1C H2AX AMPD3 PLEKHH3 FBXO4 CD3E PRR34 LARGE1 CUTA
LDHA POM121L9P PSEN2 SEC13 PARD6B AVPR2 LPAR2 GPC4 KIF1C OGDH MAP7 ARID1A NEURL1 GRK4 DAD1 LGALS2 VN1R1 CDK19 SNTG2 GATA1 OPN1SW ATXN7L1 DBH GLP1R SCN11A
ALOX5 RPS15A MKLN1 BMPR1B ODAD2 DNAL4 TCL6 ARMCX4 CIT GPR45 TMED5 LEPROT MGAT4C CCDC82 PYY2 ADRB1 IZUMO4 FXR1 PEX16 TIMM8A GNB1L CRYBA2 GATB TULP1 SEPTIN6
UBE2A PPP2R3B GLRA2 SORBS1 CD58 CHRNA10 UBA6 FBXL18 PTGER3 DCAF16 CEMIP2 KCNA3 SLC52A1 SIRT5 ELAVL2 TARDBP INPP5E ZNF33B AP4E1 RAB3IL1 SSX7 ECE1 PIWIL2 CHD3 MRPL22
FABP2 PMS2P4 HS3ST3B1 RXFP3 GDF11 FAM53B GARNL3 CPLX2 GCN1 EIF5 AKIRIN2-AS1 PDX1 TRPA1 ACKR5 LOC1720 ZNF385D SEMA6B LDHC ICA1 FUBP3 CDK5R2 GFRA2 ZMYM4 ZIC4 ACAP2

Gene list: GPR19 knockdown 96h HT29
